# Everolimus_CHP-212

Organism: Homo sapiens
Source: Harmonizome dataset Tahoe Therapeutics Tahoe 100M Perturbation Atlas
Set type: drug perturbation
Association: gene-drug perturbation associations by differential expression of gene following drug perturbation
Measurement: gene expression by RNA-seq

Everolimus perturbation in CHP-212 cell line (Tahoe Therapeutics)

Increased expression (100):
- VCL (vinculin)
- AKAP12 (A-kinase anchoring protein 12)
- HSP90AB1 (heat shock protein 90 alpha family class B member 1)
- PDE3A (phosphodiesterase 3A)
- LGR5 (leucine rich repeat containing G protein-coupled receptor 5)
- NFAT5 (nuclear factor of activated T cells 5)
- AKAP9 (A-kinase anchoring protein 9)
- TPST1 (tyrosylprotein sulfotransferase 1)
- RPS12 (ribosomal protein S12)
- PLPP1 (phospholipid phosphatase 1)
- ENO1 (enolase 1)
- PSD3 (pleckstrin and Sec7 domain containing 3)
- ZSWIM6 (zinc finger SWIM-type containing 6)
- ARID5B (AT-rich interaction domain 5B)
- SYT1 (synaptotagmin 1)
- GLCCI1 (glucocorticoid induced 1)
- RNASEH2A (ribonuclease H2 subunit A)
- TLE4 (TLE family member 4, transcriptional corepressor)
- CD55 (CD55 molecule (Cromer blood group))
- TIMP3 (TIMP metallopeptidase inhibitor 3)
- ADAMTS9 (ADAM metallopeptidase with thrombospondin type 1 motif 9)
- RPS3 (ribosomal protein S3)
- SQSTM1 (sequestosome 1)
- STK38L (serine/threonine kinase 38 like)
- RPL17-C18orf32 (RPL17-C18orf32 readthrough)
- PLOD2 (procollagen-lysine,2-oxoglutarate 5-dioxygenase 2)
- CTNNB1 (catenin beta 1)
- NPAS2 (neuronal PAS domain protein 2)
- BPTF (bromodomain PHD finger transcription factor)
- SLITRK6 (SLIT and NTRK like family member 6)
- PTPRD (protein tyrosine phosphatase receptor type D)
- SRRM2 (serine/arginine repetitive matrix 2)
- TCF7L2 (transcription factor 7 like 2)
- FAM107B (family with sequence similarity 107 member B)
- HOMER1 (homer scaffold protein 1)
- HSPD1 (heat shock protein family D (Hsp60) member 1)
- SIK2 (salt inducible kinase 2)
- MMP2 (matrix metallopeptidase 2)
- MAN1A1 (mannosidase alpha class 1A member 1)
- ARIH1 (ariadne RBR E3 ubiquitin protein ligase 1)
- SFTPA2 (surfactant protein A2)
- RUNX1T1 (RUNX1 partner transcriptional co-repressor 1)
- LIMA1 (LIM domain and actin binding 1)
- ZC3HAV1 (zinc finger CCCH-type containing, antiviral 1)
- MCL1 (MCL1 apoptosis regulator, BCL2 family member)
- EGR1 (early growth response 1)
- PTEN (phosphatase and tensin homolog)
- HSP90AA1 (heat shock protein 90 alpha family class A member 1)
- RPL37A (ribosomal protein L37a)
- NR4A3 (nuclear receptor subfamily 4 group A member 3)
- MYCN (MYCN proto-oncogene, bHLH transcription factor)
- ZMIZ1 (zinc finger MIZ-type containing 1)
- GBE1 (1,4-alpha-glucan branching enzyme 1)
- TPM4 (tropomyosin 4)
- MYO1E (myosin IE)
- PITPNC1 (phosphatidylinositol transfer protein cytoplasmic 1)
- CEMIP (cell migration inducing hyaluronidase 1)
- MYH9 (myosin heavy chain 9)
- PTPRK (protein tyrosine phosphatase receptor type K)
- PLCB1 (phospholipase C beta 1)
- TBX2 (T-box transcription factor 2)
- INTS6 (integrator complex subunit 6)
- NPM1 (nucleophosmin 1)
- DISP1 (dispatched RND transporter family member 1)
- RPL23 (ribosomal protein L23)
- STAT3 (signal transducer and activator of transcription 3)
- RPS2 (ribosomal protein S2)
- NFE2L1 (NFE2 like bZIP transcription factor 1)
- GPATCH8 (G-patch domain containing 8)
- PTPRE (protein tyrosine phosphatase receptor type E)
- NCAM2 (neural cell adhesion molecule 2)
- MBNL1 (muscleblind like splicing regulator 1)
- BICD1 (BICD cargo adaptor 1)
- FHL2 (four and a half LIM domains 2)
- ANGPTL4 (angiopoietin like 4)
- STAT1 (signal transducer and activator of transcription 1)
- CEMIP2 (cell migration inducing hyaluronidase 2)
- CSNK1A1 (casein kinase 1 alpha 1)
- DGKH (diacylglycerol kinase eta)
- LDHA (lactate dehydrogenase A)
- PELO (pelota mRNA surveillance and ribosome rescue factor)
- DUSP10 (dual specificity phosphatase 10)
- C6orf62 (chromosome 6 open reading frame 62)
- TMTC2 (transmembrane O-mannosyltransferase targeting cadherins 2)
- GPATCH2L (G-patch domain containing 2 like)
- RPL7 (ribosomal protein L7)
- ITPRID2 (ITPR interacting domain containing 2)
- VMP1 (vacuole membrane protein 1)
- SCAPER (S-phase cyclin A associated protein in the ER)
- KLHL13 (kelch like family member 13)
- HSPA8 (heat shock protein family A (Hsp70) member 8)
- LRRC23 (leucine rich repeat containing 23)
- ANKS1A (ankyrin repeat and sterile alpha motif domain containing 1A)
- ACTN1 (actinin alpha 1)
- RPL27 (ribosomal protein L27)
- RPL12 (ribosomal protein L12)
- ARB2A (ARB2 cotranscriptional regulator A)
- HPCAL1 (hippocalcin like 1)
- RIGI (RNA sensor RIG-I)
- PCDH17 (protocadherin 17)

Decreased expression (100):
- GAPDH (glyceraldehyde-3-phosphate dehydrogenase)
- COL1A1 (collagen type I alpha 1 chain)
- RPL35A (ribosomal protein L35a)
- NRG1 (neuregulin 1)
- HSPA5 (heat shock protein family A (Hsp70) member 5)
- HSP90B1 (heat shock protein 90 beta family member 1)
- FAM13A (family with sequence similarity 13 member A)
- NUCKS1 (nuclear casein kinase and cyclin dependent kinase substrate 1)
- UBR5 (ubiquitin protein ligase E3 component n-recognin 5)
- KDM3A (lysine demethylase 3A)
- NALF1 (NALCN channel auxiliary factor 1)
- TOP2A (DNA topoisomerase II alpha)
- PTMA (prothymosin alpha)
- HELZ (helicase with zinc finger)
- HNRNPA2B1 (heterogeneous nuclear ribonucleoprotein A2/B1)
- PABPC1 (poly(A) binding protein cytoplasmic 1)
- SETD5 (SET domain containing 5)
- ACTG1 (actin gamma 1)
- RBM39 (RNA binding motif protein 39)
- NAMPT (nicotinamide phosphoribosyltransferase)
- GNAS (GNAS complex locus)
- KDM5B (lysine demethylase 5B)
- ADGRG6 (adhesion G protein-coupled receptor G6)
- SMARCC1 (SWI/SNF related BAF chromatin remodeling complex subunit C1)
- EIF1 (eukaryotic translation initiation factor 1)
- CDH13 (cadherin 13)
- IGF2 (insulin like growth factor 2)
- HAND2 (heart and neural crest derivatives expressed 2)
- AKT3 (AKT serine/threonine kinase 3)
- HIF1A (hypoxia inducible factor 1 subunit alpha)
- OGA (O-GlcNAcase)
- LMNA (lamin A/C)
- MTHFD1L (methylenetetrahydrofolate dehydrogenase (NADP+ dependent) 1 like)
- COL3A1 (collagen type III alpha 1 chain)
- DCAF7 (DDB1 and CUL4 associated factor 7)
- CDH2 (cadherin 2)
- VDAC1 (voltage dependent anion channel 1)
- C1orf21 (chromosome 1 open reading frame 21)
- NPEPPS (aminopeptidase puromycin sensitive)
- ARID1B (AT-rich interaction domain 1B)
- RPS24 (ribosomal protein S24)
- ZBTB20 (zinc finger and BTB domain containing 20)
- SCD (stearoyl-CoA desaturase)
- ROBO2 (roundabout guidance receptor 2)
- QKI (QKI, KH domain containing RNA binding)
- CCND1 (cyclin D1)
- RBMX (RNA binding motif protein X-linked)
- LCORL (ligand dependent nuclear receptor corepressor like)
- RPL34 (ribosomal protein L34)
- NF1 (neurofibromin 1)
- SMURF2 (SMAD specific E3 ubiquitin protein ligase 2)
- P4HB (prolyl 4-hydroxylase subunit beta)
- DTNA (dystrobrevin alpha)
- BMPR2 (bone morphogenetic protein receptor type 2)
- PTK2 (protein tyrosine kinase 2)
- TOMM20 (translocase of outer mitochondrial membrane 20)
- LUC7L3 (LUC7 like 3 pre-mRNA splicing factor)
- PPM1D (protein phosphatase, Mg2+/Mn2+ dependent 1D)
- WSB1 (WD repeat and SOCS box containing 1)
- ACBD6 (acyl-CoA binding domain containing 6)
- DDX17 (DEAD-box helicase 17)
- ZNF609 (zinc finger protein 609)
- DDX5 (DEAD-box helicase 5)
- CDC27 (cell division cycle 27)
- SLC38A2 (solute carrier family 38 member 2)
- PCDH9 (protocadherin 9)
- PRR11 (proline rich 11)
- WDR45B (WD repeat domain 45B)
- P4HA1 (prolyl 4-hydroxylase subunit alpha 1)
- GARS1 (glycyl-tRNA synthetase 1)
- KMT2C (lysine methyltransferase 2C)
- UBC (ubiquitin C)
- KHDRBS1 (KH RNA binding domain containing, signal transduction associated 1)
- CENPE (centromere protein E)
- RBPJ (recombination signal binding protein for immunoglobulin kappa J region)
- DHX9 (DExH-box helicase 9)
- DLG1 (discs large MAGUK scaffold protein 1)
- IL1RAPL1 (interleukin 1 receptor accessory protein like 1)
- ACBD3 (acyl-CoA binding domain containing 3)
- SPAG9 (sperm associated antigen 9)
- PUM2 (pumilio RNA binding family member 2)
- MAP4 (microtubule associated protein 4)
- CPED1 (cadherin like and PC-esterase domain containing 1)
- ASTN2 (astrotactin 2)
- PACS1 (phosphofurin acidic cluster sorting protein 1)
- DEK (DEK proto-oncogene)
- USP3 (ubiquitin specific peptidase 3)
- SRP54 (signal recognition particle 54)
- DYRK1A (dual specificity tyrosine phosphorylation regulated kinase 1A)
- MAP3K2 (mitogen-activated protein kinase kinase kinase 2)
- ARF4 (ARF GTPase 4)
- SNX9 (sorting nexin 9)
- GSK3B (glycogen synthase kinase 3 beta)
- BIRC2 (baculoviral IAP repeat containing 2)
- PPP2CA (protein phosphatase 2 catalytic subunit alpha)
- FAM162A (family with sequence similarity 162 member A)
- SPPL3 (signal peptide peptidase like 3)
- PARD3 (par-3 family cell polarity regulator)
- RPS6KC1 (ribosomal protein S6 kinase C1)
- RIOK3 (RIO kinase 3)
